Organism: Homo sapiens
Source: Enrichr library LINCS L1000 Chem Pert
Set type: genes differentially expressed after treatment with a drug or compound
Resource: https://clue.io/

Up-regulated or higher (94):
- ACAT2 (acetyl-CoA acetyltransferase 2)
- ACSL1 (acyl-CoA synthetase long chain family member 1)
- ACSL3 (acyl-CoA synthetase long chain family member 3)
- ADAMTS5 (ADAM metallopeptidase with thrombospondin type 1 motif 5)
- AK4 (adenylate kinase 4)
- ALDOC (aldolase, fructose-bisphosphate C)
- AOC1 (amine oxidase copper containing 1)
- AQP9 (aquaporin 9)
- ASAH1 (N-acylsphingosine amidohydrolase 1)
- ASS1 (argininosuccinate synthase 1)
- BEX1 (brain expressed X-linked 1)
- CAPG (capping actin protein, gelsolin like)
- CHGB (chromogranin B)
- CPB1 (carboxypeptidase B1)
- CUTA (cutA divalent cation tolerance homolog)
- CYFIP2 (cytoplasmic FMR1 interacting protein 2)
- CYP4B1 (cytochrome P450 family 4 subfamily B member 1)
- CYP51A1 (cytochrome P450 family 51 subfamily A member 1)
- DAXX (death domain associated protein)
- DHCR24 (24-dehydrocholesterol reductase)
- DHCR7 (7-dehydrocholesterol reductase)
- DSP (desmoplakin)
- EBP (EBP cholestenol delta-isomerase)
- ELOVL6 (ELOVL fatty acid elongase 6)
- EPB41L3 (erythrocyte membrane protein band 4.1 like 3)
- ERG28 (ergosterol biosynthesis 28 homolog)
- FABP3 (fatty acid binding protein 3)
- FADS2 (fatty acid desaturase 2)
- FASN (fatty acid synthase)
- FBXO2 (F-box protein 2)
- FDFT1 (farnesyl-diphosphate farnesyltransferase 1)
- FDPS (farnesyl diphosphate synthase)
- GAA (alpha glucosidase)
- GDPD5 (glycerophosphodiester phosphodiesterase domain containing 5)
- GM2A (ganglioside GM2 activator)
- GNPDA1 (glucosamine-6-phosphate deaminase 1)
- GPNMB (glycoprotein nmb)
- GSTA1 (glutathione S-transferase alpha 1)
- HMGCR (3-hydroxy-3-methylglutaryl-CoA reductase)
- HMGCS1 (3-hydroxy-3-methylglutaryl-CoA synthase 1)
- HMOX1 (heme oxygenase 1)
- IDI1 (isopentenyl-diphosphate delta isomerase 1)
- IL1RN (interleukin 1 receptor antagonist)
- INSIG1 (insulin induced gene 1)
- KCNJ16 (potassium inwardly rectifying channel subfamily J member 16)
- KLF11 (KLF transcription factor 11)
- KLHL21 (kelch like family member 21)
- LDLR (low density lipoprotein receptor)
- LGALS4 (galectin 4)
- LPIN1 (lipin 1)
- LSS (lanosterol synthase)
- MSMO1 (methylsterol monooxygenase 1)
- NEBL (nebulette)
- NEFH (neurofilament heavy chain)
- NFIL3 (nuclear factor, interleukin 3 regulated)
- NSDHL (NAD(P) dependent 3-beta-hydroxysteroid dehydrogenase NSDHL)
- NTRK2 (neurotrophic receptor tyrosine kinase 2)
- P4HTM (prolyl 4-hydroxylase, transmembrane)
- PDZK1 (PDZ domain containing 1)
- PEG3 (paternally expressed 3)
- PFKL (phosphofructokinase, liver type)
- PHYH (phytanoyl-CoA 2-hydroxylase)
- PIP (prolactin induced protein)
- PLD3 (phospholipase D family member 3)
- PLEKHM1 (pleckstrin homology and RUN domain containing M1)
- PRUNE2 (prune homolog 2 with BCH domain)
- PSMB8 (proteasome 20S subunit beta 8)
- PVALB (parvalbumin)
- QPRT (quinolinate phosphoribosyltransferase)
- RBKS (ribokinase)
- RDH11 (retinol dehydrogenase 11)
- RELB (RELB proto-oncogene, NF-kB subunit)
- RRAGD (Ras related GTP binding D)
- SC5D (sterol-C5-desaturase)
- SCD (stearoyl-CoA desaturase)
- SCGB2A2 (secretoglobin family 2A member 2)
- SERPINA1 (serpin family A member 1)
- SLC1A1 (solute carrier family 1 member 1)
- SLC2A6 (solute carrier family 2 member 6)
- SLC5A3 (solute carrier family 5 member 3)
- SLC6A8 (solute carrier family 6 member 8)
- SNHG32 (small nucleolar RNA host gene 32)
- SPP1 (secreted phosphoprotein 1)
- SQLE (squalene epoxidase)
- SREBF1 (sterol regulatory element binding transcription factor 1)
- SREBF2 (sterol regulatory element binding transcription factor 2)
- STC2 (stanniocalcin 2)
- TJP2 (tight junction protein 2)
- TMEM97 (transmembrane protein 97)
- TRIB3 (tribbles pseudokinase 3)
- TXNIP (thioredoxin interacting protein)
- VAT1 (vesicle amine transport 1)
- VDAC1 (voltage dependent anion channel 1)
- WBP2 (WW domain binding protein 2)

Down-regulated or lower (44):
- ARL4C (ARF like GTPase 4C)
- CASP1 (caspase 1)
- CCNA2 (cyclin A2)
- CEP55 (centrosomal protein 55)
- CHL1 (cell adhesion molecule L1 like)
- CKLF (chemokine like factor)
- CNN3 (calponin 3)
- CP (ceruloplasmin)
- CRABP2 (cellular retinoic acid binding protein 2)
- CXCR4 (C-X-C motif chemokine receptor 4)
- DKK1 (dickkopf Wnt signaling pathway inhibitor 1)
- DLGAP5 (DLG associated protein 5)
- EFEMP1 (EGF-like fibulin extracellular matrix protein 1)
- ELF3 (E74 like ETS transcription factor 3)
- ENC1 (ectodermal-neural cortex 1)
- EPB41L2 (erythrocyte membrane protein band 4.1 like 2)
- FOXG1 (forkhead box G1)
- HES1 (hes family bHLH transcription factor 1)
- ID1 (inhibitor of DNA binding 1)
- ID3 (inhibitor of DNA binding 3)
- IGFBP5 (insulin like growth factor binding protein 5)
- KHDRBS3 (KH RNA binding domain containing, signal transduction associated 3)
- KIF14 (kinesin family member 14)
- KIF20A (kinesin family member 20A)
- LXN (latexin)
- NEK2 (NIMA related kinase 2)
- NET1 (neuroepithelial cell transforming 1)
- NR2F2 (nuclear receptor subfamily 2 group F member 2)
- OIP5 (Opa interacting protein 5)
- PDE4B (phosphodiesterase 4B)
- PDGFRA (platelet derived growth factor receptor alpha)
- PDLIM3 (PDZ and LIM domain 3)
- PITX1 (paired like homeodomain 1)
- PLAT (plasminogen activator, tissue type)
- PLAU (plasminogen activator, urokinase)
- PLK2 (polo like kinase 2)
- PRC1 (protein regulator of cytokinesis 1)
- SDC1 (syndecan 1)
- SRGN (serglycin)
- STK17A (serine/threonine kinase 17a)
- TFPI2 (tissue factor pathway inhibitor 2)
- TGFBI (transforming growth factor beta induced)
- THBS1 (thrombospondin 1)
- ZDHHC6 (zDHHC palmitoyltransferase 6)

Gene list: LJP005 A549 24H-PHA-665752-10
